Organism: Homo sapiens
Source: CM4AI KOLF21J CRISPRi Gene Perturbation Atlas, Harmonizome

Up-regulated genes (210):
ABCB11, ACTG2, ACTL10, ADGB, ADGRD1, ADGRL4, ADM5, ADPRH, ANKRD46, ANKRD65, AP1S3, APLN, ARHGAP19, ARHGAP9, ASIC3, ASIC5, ATP6V1H, ATP8B1, BACH2, BARX1, C10orf95, C11orf42, C1orf105, C1orf167, C3,
CARD6, CCDC27, CCL25, CD177, CD22, CD226, CD248, CD300LG, CD68, CD79A, CECR2, CHMP4B, CHTF8, CITED1, CNTNAP3C, CNTNAP4, COL17A1, CREB5, CRIPT, CRYBB1, CTSF, CXCR5, DACT3, DCAF12L1, DCLK2,
DDIT4L, DDR2, DDX4, DEFB107B, DHDDS, DNAJB2, DSCAM, DUSP9, EIF4E1B, ELF1, ELOVL2, EPHA5, ERICH1, ERVFRD-1, EXOC3L4, FA2H, FAM133B, FIMP1, FKBP15, FNDC1, FNDC3B, FOXN4, GABRR2, GABRR3, GAD2,
GGTA1, GMPPA, GPER1, GPX2, GRM6, H2BC18, HCN2, HCRTR1, HDGFL2, HES4, HGD, HINT3, HPX, ID1, IFIT1B, IGF1, IGSF3, IL2RB, IL34, ISM2, JUND, KCNE5, KCNK13, KIF19, KLF2,
KLK6, LDB3, LEFTY1, LHX1, LIN37, LY6H, MAPT, MC1R, MEF2B, MEOX2, MEP1B, MIP, MLLT11, MRPS35, MS4A13, MYADML2, MYO1A, NANOS2, NDUFA6, NFIC, NHERF2, NIBAN1, NPIPA8, NR1I3, OR2A12,
OR2AT4, OTUB1, P2RX7, PCDHA1, PCDHA5, PCDHB12, PCDHGA1, PCSK2, PDE6C, PEDS1, PHF24, PKD1L1, POU3F4, PPP1R42, PRDM7, PRLR, PRSS51, PSD2, RAD21L1, RAG1, RHBDL1, RHEB, RHOJ, RNF7, RTN4RL1,
RUNX3, S100A16, S100B, SATB1, SCT, SCUBE2, SDSL, SELL, SEMA6A, SFTPB, SIN3A, SLC2A4, SLC4A9, SLC5A8, SMIM14, SMLR1, SMPDL3A, SPATA46, SPDYE17, SPOCK2, SPRN, SSH2, SULT6B1, SYCE3, TANC2,
TAS2R30, TECTA, THEM6, TIGD6, TM6SF2, TMEM176B, TMIGD2, TMIGD3, TNFRSF1B, TNIP2, TPBGL, TPRX1, TRIO, TRPC6, TRPV2, TRPV3, TUBA1A, UBE2QL1, UCHL1, VASN, VCX3B, VIM, VSIG10L2, VWA3A, WNT5A,
ZAN, ZBTB42, ZCCHC18, ZNF287, ZNF471, ZNF534, ZNF597, ZNF648, ZNF699, ZNF837

Silenced gene: PGGT1B
